Gene set: CPC006 HA1E 6H-mw-a1-12-10.0
Species: Homo sapiens
Database: Enrichr library LINCS L1000 Chem Pert
Set type: genes differentially expressed after treatment with a drug or compound
Resource: https://clue.io/

Up-regulated or higher (86):
- DOC2B (double C2 domain beta)
- ADAMTS8 (ADAM metallopeptidase with thrombospondin type 1 motif 8)
- COPZ2 (coat protein complex I subunit zeta 2)
- REEP5 (receptor accessory protein 5)
- KCND3 (potassium voltage-gated channel subfamily D member 3)
- HEMK1 (HemK methyltransferase 1, mitochondrial release factors N(5)-glutamine)
- ZPBP (zona pellucida binding protein)
- SMYD3 (SET and MYND domain containing 3)
- NREP (neuronal regeneration related protein)
- HSPH1 (heat shock protein family H (Hsp110) member 1)
- AASS (aminoadipate-semialdehyde synthase)
- NPTN (neuroplastin)
- ADH5 (alcohol dehydrogenase 5 (class III), chi polypeptide)
- HAVCR1 (hepatitis A virus cellular receptor 1)
- RPL18 (ribosomal protein L18)
- ZNF586 (zinc finger protein 586)
- FNBP1 (formin binding protein 1)
- PATJ (PATJ crumbs cell polarity complex component)
- POU3F2 (POU class 3 homeobox 2)
- ITGA2B (integrin subunit alpha 2b)
- ITPK1 (inositol-tetrakisphosphate 1-kinase)
- ZNF839 (zinc finger protein 839)
- ABCD3 (ATP binding cassette subfamily D member 3)
- CCR9 (C-C motif chemokine receptor 9)
- CXCL2 (C-X-C motif chemokine ligand 2)
- HSP90B1 (heat shock protein 90 beta family member 1)
- ZNHIT1 (zinc finger HIT-type containing 1)
- BSPRY (B-box and SPRY domain containing)
- CLCNKB (chloride voltage-gated channel Kb)
- EN1 (engrailed homeobox 1)
- ZRSR2 (zinc finger CCCH-type, RNA binding motif and serine/arginine rich 2)
- CPNE6 (copine 6)
- HDAC6 (histone deacetylase 6)
- CD44 (CD44 molecule (IN blood group))
- PTPRC (protein tyrosine phosphatase receptor type C)
- WNT7A (Wnt family member 7A)
- HDGFL3 (HDGF like 3)
- JPT2 (Jupiter microtubule associated homolog 2)
- ZP2 (zona pellucida glycoprotein 2)
- RETSAT (retinol saturase)
- CALU (calumenin)
- AURKA (aurora kinase A)
- GAPDH (glyceraldehyde-3-phosphate dehydrogenase)
- TCP10L3 (t-complex 10 like 3 (pseudogene))
- IGHM (immunoglobulin heavy constant mu)
- PHGDH (phosphoglycerate dehydrogenase)
- C5 (complement C5)
- CCDC59 (coiled-coil domain containing 59)
- PAX4 (paired box 4)
- NR4A2 (nuclear receptor subfamily 4 group A member 2)
- ZNF10 (zinc finger protein 10)
- UTP14A (UTP14A small subunit processome component)
- TADA3 (transcriptional adaptor 3)
- CTF1 (cardiotrophin 1)
- PTMA (prothymosin alpha)
- ZSCAN12 (zinc finger and SCAN domain containing 12)
- FAM149B1 (family with sequence similarity 149 member B1)
- CDC40 (cell division cycle 40)
- CA4 (carbonic anhydrase 4)
- ARHGAP33 (Rho GTPase activating protein 33)
- ZNRF4 (zinc and ring finger 4)
- CBLL1 (Cbl proto-oncogene like 1)
- CEP104 (centrosomal protein 104)
- ZZEF1 (zinc finger ZZ-type and EF-hand domain containing 1)
- ABCA6 (ATP binding cassette subfamily A member 6)
- DDX31 (DEAD-box helicase 31)
- CLCN7 (Cl-/H+ antiporter 7)
- ZNF84 (zinc finger protein 84)
- ALDH3A1 (aldehyde dehydrogenase 3 family member A1)
- BCL6 (BCL6 transcription repressor)
- C11orf71 (chromosome 11 open reading frame 71)
- PTPRF (protein tyrosine phosphatase receptor type F)
- DICER1 (dicer 1, ribonuclease III)
- DTNA (dystrobrevin alpha)
- ARHGAP35 (Rho GTPase activating protein 35)
- ZSCAN16 (zinc finger and SCAN domain containing 16)
- ABCA5 (ATP binding cassette subfamily A member 5)
- ZNF93 (zinc finger protein 93)
- FOXC2 (forkhead box C2)
- RBFOX1 (RNA binding fox-1 homolog 1)
- MELK (maternal embryonic leucine zipper kinase)
- PTK2B (protein tyrosine kinase 2 beta)
- PRCP (prolylcarboxypeptidase)
- GTF2E2 (general transcription factor IIE subunit 2)
- ADAMTS7 (ADAM metallopeptidase with thrombospondin type 1 motif 7)
- PRPF18 (pre-mRNA processing factor 18)

Down-regulated or lower (29):
CYP2A7, CALCB, ACACA, ABCC3, GCAT, FXR1, DAXX, CALM1, GYG2, CAPN1, ASGR2, CCL19, GRK5, GADD45A, TP53BP1, DNAH3, APOC4, SKP1, BNC2, NR1H2, BRCA2, BCAT1, CTNND1, DHRS2, CSNK2A1,
FAM184A, GAPDH, ST6GALNAC2, CEP97
